Organism: Homo sapiens
Source: DSigDB
Evidence: expression signature from Connectivity Map microarrays

Up in HL60 cells (9):
IL1B PPP1R15A ATF3 HCAR3 PTGS2 CXCL8 PHLDA1 DUSP5 EGR1

Down in PC3 cells (8):
DMP1, HOXD12, KCND3, MAP1A, PRB1, PRB3, SLC11A1, SMR3B

Up in PC3 cells (19):
ACAP2 ANKRD12 DHX29 EEF1E1 EIF5B ENO1 ERAP1 KRT7 NCKAP1 NUCKS1 PGK1 PMS2P3 RAB2A RHEB RPAIN SAP30 TAF15 TWF1 UTP18

Compound: trimethylcolchicinic acid
